Set: CRCGN017_MCF10A.WT.HP_24H:N22
Species: Homo sapiens
Database: Harmonizome dataset Carcinogenome Chemical Perturbation Carcinogenicity Signatures
Description: indeno[1,2,3-cd]pyrene 101.77 um perturbation at 24 h in MCF10A.WT.HP (Carcinogenome)
Set type: small molecule perturbation
Association: gene-small molecule perturbation associations by differential expression of gene following small molecule perturbation
Measurement: gene expression by L1000 assay

Increased expression (999):
MAMLD1, ADGRE5, CHMP6, WIF1, CNPY3, HBA1, TBX2, CANT1, HBB, PRKCH, IKBKE, UBR7, ADRB2, CD5, CTSW, MOK, UGT2B28, GPA33, CLEC4E, ANKRD28, KRT20, SLC5A7, APBA1, PEAK1, PLA2G2D,
CD247, DENND2D, EIF1AY, ZNF528, PGLYRP4, THTPA, SIRPG, GPR171, LRRTM2, BTN1A1, GDF5, LMO7, LOC124906748, IL24, PCBP4, MAP3K19, FNDC4, ITK, CNTNAP1, TRAT1, USP9Y, KLK12, DPP6, ACRV1, SLC75A1,
PGGHG, TUBA8, SGSH, HGS, KDM5D, HLA-DRA, SLC41A3, MTM1, IFNA13, IL21, PVRIG, HAS2, RBMY1J, MS4A5, PDE11A, TNIP3, GSTT4, CDKL2, CCR7, CCSER2, NEUROD6, DDX3Y, OR5I1, ZAP70, LAIR2,
CCDC70, HTR1F, WNT10B, ATP6V1G2, STAC, OR7A5, KRT76, NOC4L, CWC25, CD3D, CITED1, SNTG1, TRAF3IP3, CHMP7, ABCB1, SCD5, PTCRA, LRRN3, CD3E, EN2, CTNND2, ZDHHC24, DHRS2, ZNF552, BCAN,
CST7, ADAM21, PTCD2, POU6F1, ZFY, BCL2L14, TRAF1, SYT2, CD7, SIPA1L1, PEX12, CETP, KRT34, ANKRD1, ZNF747, GJB4, ZNF671, ELSPBP1, CRADD, KRTAP1-1, EDA2R, POLR3D, MRPS7, IFIT5, DGKG,
CDX1, CD33, OR52A1, HMOX1, SPINT4, PPARGC1A, UGT2B15, ADAM7, GABRB1, KCNH4, CNTN6, KIR2DL5A, WDR4, P2RX5, ROPN1B, HAVCR1, OXLD1, CR2, LPXN, BTNL8, MGAT4B, ACSL5, NAGK, SH2D4A, ANXA13,
UTY, STAT4, PCSK7, LYL1, ZNF236, PSMC1, PIK3C3, SH3BP2, CAMTA1, TRDMT1, SAA4, TIPARP, ATL2, TBC1D3G, TAS2R4, STK17A, ZNF507, PRAMEF26, DCT, DND1, KRT6B, MAK16, SFTPB, BRINP3, CTNNA3,
TMPRSS11E, TRIM66, GPR19, LRFN4, VPS52, SIRPB1, TIMM8A, OR1D2, GLIPR1, ZBTB32, DRP2, TMEM100, TMPRSS11D, NIPAL2, RIPOR2, LRRC36, KCNIP1, JPT1, S100A12, DLL3, RAB3IL1, MEFV, LY6G5C, GSPT2, CD6,
OCA2, KCNS1, KIR3DL3, COX10, HOXC11, CHRNA2, ADGRF1, ERCC6, SAMD14, CCDC7, CORO2B, CD2, HSPB2, NLGN1, STMN4, CDX2, CDO1, NARS2, OSBPL7, NPLOC4, NTRK3, IL2RA, KCNC3, NABP1, SPOCK2,
SPRING1, ATP8A1, PDZK1IP1, MAGEA8, ASTN1, LIPC, TMEM101, CETN1, VIPR1, ACTR8, SAA2, BIN2, SH2D2A, AVL9, MED31, HDAC11, KLK13, FGF5, SDR39U1, S100A7, PCNX2, UGT2B10, CASP7, CYSLTR2, GEMIN7,
CCDC177, GMFB, TINF2, RNF39, CCNT1, CD40LG, HIVEP2, ATP10A, CD96, ARHGAP24, OLAH, DLAT, HTR5A, SELL, TMEM255A, ARPC5, STAT5A, ARHGAP15, OR1E2, CXCL8, MYO19, MLANA, ASCL3, FAM184A, FSD1,
C4BPB, PDCD1, LRCH1, CABP5, COLEC10, LYST, LIMD2, ZNF835, SIGLEC5, GTPBP4, SEMA7A, FGF17, CYP2C19, PLCD1, TYRO3, ATAT1, DBN1, SERPINA10, DGKB, PYDC1, PRM2, CD28, BARX2, DUSP28, OPRPN,
ACADS, CNRIP1, GFRA4, ARMC6, CRISP1, GAP43, SMCP, FGF7, NKG7, PDLIM2, ADPRH, GPRIN2, CPEB1, ATF7, RBM19, UGT2B17, ACSL6, ART3, ITPA, IHH, MYOG, TARP, PRDM8, FABP1, MYL12B,
CRTC1, GPR52, HPCAL4, CTLA4, SP140, AMHR2, POU4F2, ASIC4, BATF, NDUFB3, ARFRP1, SOS1, DDX10, SLC19A2, SMR3B, MAGEA9B, SLC10A1, ODF1, KRT38, KLRC1, RBMS3, IL6, NDUFAF1, NPPA, RAD51D,
TNFRSF4, PCBD1, PRRX2, AKAP3, KRT37, AKTIP, MAGEC1, PXDNL, MMP16, HSPB8, ENTPD4, EPB41L5, CYP3A4, KLHL29, STOML1, SIRT6, KIAA1549L, LUZP4, SYNC, RANBP17, STAB2, PCDHGA10, CBL, GLDC, MADCAM1,
DGKI, APOBEC3F, ATP10B, HYDIN, NCOA4, UBASH3A, SHBG, GSTT1, ALX1, COQ3, PUS7L, KLRC4-KLRK1, GPR22, ICOS, SLC52A2, PGBD5, TENM1, AVPR1B, MAB21L4, MAD2L1BP, CA10, EPPIN, MAT2B, SMIM8, MEP1A,
CRB1, CST8, DSCAM, DPF3, GML, SLC9A5, IL1RAPL2, LTC4S, CPNE2, ELAVL2, ABLIM3, NYX, ASL, HTR6, GREB1L, KLK10, CYP3A43, FFAR2, ULBP1, NEUROD1, GRIP2, CRTAM, EIF2B3, FBXO22, DEFB1,
GABRA6, PDE3B, PLXNA3, TXK, BPNT1, IPCEF1, PSMC6, OR7A17, CBX8, GDAP1L1, NR1H4, DUX4, KIF3C, ITGAX, RPGRIP1, IL13, OR1A1, TBC1D9, RUNX2, CACNA1F, POM121L2, KRT19, EDDM3B, TLR6, SH3BP1,
IL7R, NAAA, RAX, IGFBP1, ADD1, IL12RB2, LAG3, CHRM2, BEST2, SFI1, GPSM3, TRIM9, MYF6, OR7C2, CCL21, TYRP1, PAPPA, LARP4B, RIT2, HGH1, MYOZ3, CTSZ, NSF, CD8A, CSPG5,
PDE6G, B4GALNT1, CD99, TNNC1, SOX10, CATSPERZ, CNGB3, GOLT1A, CBLN1, IRX5, SPRR2B, PLEKHG5, CCDC30, TBL2, PLAC8, ASB8, RAB6B, ABTB2, LHX6, TBX4, BBC3, UBE2D4, RND2, SERPINB2, ERN1,
MYOZ2, CCL16, PPP2R2B, GHITM, TRPM6, HNF1B, SC5D, SLC6A1, GALR1, OPCML, VAMP8, KRT24, KCTD20, SPTB, CREB5, VPS35, CCL1, GYG1, UBQLN3, PARD6B, IKZF2, VPS53, FRS3, YWHAZ, BAALC,
ANKRD7, NOX5, TM4SF1, ARHGEF26, ADAM29, VCY1B, SMR3A, KRT85, KLRD1, OR10H3, CTXND1, MRPL15, ACSBG1, IL1B, NEUROD4, RCHY1, CHST3, CNGA3, NPTX1, ALK, PHOX2B, TPSG1, LIF, ADAMTS1, ENTPD2,
DLX6, LMX1B, CAV3, SEC22A, FOXRED2, CXCL6, EDNRB, LONRF3, EDDM3A, MC5R, KRTAP5-2, IL16, ITGB7, TAFAZZIN, NAA11, SEMA6D, MAB21L1, GRM6, DOK5, SLC16A6, RPL10L, IL1RAPL1, HSPA1L, PNMA3, TADA2A,
IMPG2, RNF14, INKA2, SH2D1A, VAMP5, IL36G, SNAP91, ACSBG2, CEP41, SLC35F6, SERPINB8, SNAPC5, CARD14, KCNN1, HOXB9, FASLG, EYA3, GPM6A, DSG3, CD160, ZNF280B, CSF3, LPL, PLA2G6, PYHIN1,
CHRNA1, GPR12, CNGA1, CHRNE, KIF5A, ING4, SLC17A1, CD8B, TRAF4, CCNC, SSH3, GLRA2, VPS9D1, TESPA1, SERPINA4, MYBL1, WRNIP1, ZBTB44, TDRD1, FASTKD1, ENGASE, LTK, NPAT, ZNF253, PAMR1,
PPIF, KCTD7, CD63, TRPA1, ZPBP, FAM131B, IVL, JAKMIP2, ORMDL2, F8A2, SLC6A4, EEF2KMT, CIBAR1, PTPRM, ATP5F1C, KRT33B, TNR, DDX4, TRPM3, NKX2-8, HS3ST3B1, CRYAB, DENND1C, ACR, ROS1,
DLC1, CHRNB3, ST8SIA5, CTAGE1, SUPT3H, TPGS1, NDUFC2, POM121, H2AJ, CTNNA2, SERPINA3, IL3RA, VPS50, PNPO, GPR31, FCMR, FASTKD4, TP53BP2, METTL3, CYP19A1, CDC50A, IFNA10, SLC25A37, SEPTIN7, MKLN1,
OLIG2, PRX, MAB21L2, NKX2-1, CEND1, NDP, SGCD, ST8SIA1, KRT36, SLC4A4, ARPC3, DCAF6, MYL5, PSG2, CWF19L1, FSCN3, ETV7, HS3ST1, MIMS2, DECR1, NDST2, MAGEB4, SLC11A2, SV2A, ALLC,
SSR4, MYO16, KCNJ13, NOD1, CORO1B, SULT2B1, CYP1A1, SCN10A, ADAMTS6, GUCA2A, ABHD5, ZIM2, PCTP, HTR1E, BEX4, ADAMTS3, CAP1, MIIP, APOBEC2, TNFRSF8, SLC35H1, RTN4, KCNJ6, SMPD1, SLC26A3,
CRHR2, RBMXL2, FAM204A, GRIA3, ADAM20, ACKR2, TMEM33, LIM2, CFAP74, TSPY2, PLXNA1, TNFRSF10C, BCKDHB, TBR1, PERP, TRIM49D2, SFXN1, GJD2, KRT12, CYREN, RASGRP1, KLK14, MRAS, HTRA2, COX6A2,
SBNO2, ECM1, RFPL3, ZNF672, QSER1, NDOR1, ANKRD26, POMT2, PI3, SLC15A2, HEMK2, TNFRSF10B, GZMB, CYP1A2, RIPOR1, KCNJ10, MYOM2, VAT1, FKBP6, CRCT1, TMLHE, IFNA7, PFKFB1, BDNF, IL26,
UQCRH, LGALS14, SLC16A7, THAP12, RAN, ZMIZ2, FAM216A, GFM1, ATP6V1F, GRM1, SLC3A1, PTPRG, CALCA, APOA2, PACC1, CASQ1, NAMPT, WSCD1, SYNGR3, ZP2, BAIAP2, CTTN, LFNG, LIN7A, LCT,
MCTP2, PRDM13, PDE6A, KIR2DS4, ALS2CL, NR2E1, EPHX3, SPINK4, GREM2, TACC3, NCR1, HSD3B1, PPEF2, MIER2, PADI1, NOL4, GLP1R, ETFA, PKIA, F9, DISC1, KCNV1, NFU1, CACNB1, MAPT,
SQOR, SEMA4G, RNF122, EIF6, CTF1, CNTLN, CAMKV, AKAP6, MEN1, DUSP10, EIF2S1, LOC100996709, TIRAP, BDKRB1, B3GNT4, CACNG2, SLCO2A1, TNIK, RNF8, RAPGEF6, ARCN1, GFRA3, FUT4, KRCC1, SGPP2,
VPS26A, CEP170, OMG, LILRA3, CCL20, TSPO2, PIGZ, DLGAP2, MBL2, SCRG1, UIMC1, KYAT1, BHMT, TMEM121, TAPBPL, MYH8, VMP1, CCDC169-SOHLH2, EXTL1, TPK1, SERPINB1, SAGE1, ATP1B2, OR3A3, IRAK3,
ABCC4, RARS1, SLC25A31, HMGN1, LRRC61, NR6A1, IL2RB, SOX21, CYBA, PSD3, CACNA2D1, EIF3E, MLXIPL, ASIC1, UMPS, PPDPF, SH3TC2, MTMR2, PFKP, APOBEC3A_B, CYLC2, TBKBP1, LETM1, AP1B1, ART4,
PALS1, RGS6, FABP7, TPST1, NANOS1, NCAN, VEGFC, SLC24A4, GOLGA6B, IL9, SLC7A2, B3GAT1, SMG8, ADAM30, NDUFAF4, PCDHB12, PKNOX2, OASL, BPY2B, LOC124906741, HLA-DOB, SLC18A1, SYNGR4, GPR39, PMP2,
ASCL1, IQSEC3, DNAAF3, ZEB2, PCYT2, TEX261, PLA2G3, PIK3C2G, CCL19, ARHGDIA, ZC3H13, TUB, KLHDC8A, CD1B, TCP10L, RHCG, ABI3BP, FMO3, CDH6, CACNG4, CLDN7, YRDC, RHOBTB2, GPX3, KCNF1,
MAGEA10, GNLY, ZFC3H1, PLCL2, OPRM1, CALR, MMP15, GZMK, KIF25, SOSTDC1, IL21R, BTG3, NUDT11, HERC3, ITIH2, EHD1, SPTSSA, PPP1R9B, KLK11, SUOX, CD5L, GLS2, PTGIR, UST, ZNF548,
RBMS2, PRH1-TAS2R14, UCP2, QSOX1, CLEC4M, SSR2, NES, PDE1C, CACNG1, NGF, MAGEA11, RPE65, RNASEL, FJX1, NDUFB5, CEMIP, ARK2N, CRNN, CDH20, ARHGDIB, CCDC87, SOX30, NSA2, UPK2

Decreased expression (290):
COG7, KIF14, POLR2I, AKR7A2, CD58, AKR7A3, BASP1, GADD45B, SMC1A, TMEM147, TBCB, COL4A5, ZNF146, LSM14A, HDAC3, THAP11, ADAR, GPATCH1, POLR3E, EFHC1, SLC1A5, ASPM, BAD, ZRSR2, HDAC4,
PLAGL1, UBA1, RBM42, POP7, STIL, PSMD8, CDIPT, VKORC1, AMPD2, MNT, CRTC3, SPATS2, UBFD1, SERTAD3, UBA2, IQSEC1, EIF3CL, SGF29, DPT, HSPA2, KDM6A, SPAG16, NPIPA6, DDX3X, ZNF668,
EIF2S3, PSENEN, VANGL1, PIK3C2B, OFD1, NECTIN4, MARF1, DNALI1, PPP4C, TBC1D8B, TEAD3, FABP4, MPHOSPH8, LOC124905557, POGZ, PIR, XPNPEP3, EIF4G3, IRF3, MIDEAS, EOGT, PRCP, APLP1, RBBP6, KIAA0930,
TBC1D8, TRIM39-RPP21, MAST3, LRRC42, ZNF423, SAP30L, LINC02762, POLR2J3, MATCAP2, LRP5, GPN2, PIERCE1, SETD1A, MCM9, AHCYL1, HIVEP1, GTF3C1, BOLA2B, TMEM51, USP9X, PEPD, CTCF, ISLR, F13A1, RBBP5,
BIK, CDK18, CFDP1, PRKDC, SYT1, RNF130, UNC119B, ZNF45, NEK4, LAS1L, PIAS3, DNAAF5, MTX1, GTF3C4, ARHGAP17, NCAPD2, DPF2, CEBPG, ZIM3, YEATS2, NUDC, MRPS15, REPS2, AGTR1, ERI3,
SARS2, MANBA, GLG1, SMU1, SDHAF1, COL18A1, ACAP2, IER5, FGL2, AP3S1, TMEM184B, SKA1, KIF16B, KDM3B, PCSK5, NUAK1, TPPP, IFT88, SGSM3, LIN37, INTS15, QARS1, RASAL2, SERGEF, TMEM231,
LOC128031832, LRIG2, BPHL, HERC1, MYO1D, NME7, E2F8, GNG10, DENND4C, STAU1, TSPAN15, SRSF4, IGSF3, FAM168B, ZNF551, DDX19A, NFATC2IP, ZNF652, TENT4A, DCAF10, HTATSF1, ZNF562, BCR, HIRIP3, COPG1,
HEATR6, KRIT1, GOLM1, GSDME, LIMS1, THUMPD1, ID1, RYBP, ABCG1, PDF, BCL7C, WASF2, CHST11, LGALS9C, GNPDA1, GABARAPL2, BCKDHA, PSMC4, MISP, NDUFS8, OSGEP, FXN, WHRN, PAGR1, CEBPB,
SPAG1, DSN1, MIS18BP1, AHNAK2, PALLD, MSMB, DNAAF11, SLC38A6, RCBTB1, OAS3, ANKRD11, ADNP2, SLC12A7, UBE2M, ROGDI, RPS6KB1, VTI1B, CYB5R3, ZNF84, PHKA2, MUC5AC, TPBG, ZNF426, TNNT1, THNSL2,
PIEZO2, KIF18A, HSPA1A, RANBP10, CAVIN1, CAPZB, KIF11, ZDHHC7, CADPS2, FBXO5, HILPDA, ATP7B, GDE1, CIC, TAC4, TMEM258, PUDP, CA9, UBA6, DES, ZNF574, AEBP1, TFCP2, THOC6, SMYD3,
CSTPP1, DENND1A, COL5A1, STOML2, PAF1, CYB5R5, CA2, GRAMD4, RAD51AP1, INTS13, GJA1, LAMA5, RFXANK, MCAT, SLC27A3, ZNF764, TIE1, B9D1, TMEM131, GASK1B, JAG2, ACOT7, MN1, SLC43A1, KDELR1,
EML1, VPS35L, MSTO1, NUS1, PDSS2, KCMF1, PPID, ELAPOR1, ANKRD40, ZNF263, RAP1A, DBNDD2, ALDH1A1, MRTO4, LTBR
